Monocyte Macrophage Responses Zika GSE118305 2
Homo sapiens, Enrichr library RNAseq Automatic GEO Signatures Human

Study: GSE118305
Set type: genes differentially expressed between conditions of a GEO RNA-seq study

Up-regulated or higher (250):
MLKL, SNX20, FAM8A1, PARP14, LMO2, IGHEP2, ADAR, PHACTR2, TNK2, SAMD9, TNFSF10, NUB1, ZNG1B, IFIH1, GLRX, DYNLT1, NT5C3A, SEMA4D, PARP9, IFI44, USP28, C6orf62, FBXO6, ZNG1E, SMCHD1,
CSTF3, MCOLN2, TNFAIP6, MASTL, IL15RA, HDX, ST3GAL5, RBM43, TASL, BAG1, MX1, STX11, RIGI, RTP4, CMTR1, RUMY1, RNF19B, RUBCN, P2RY6, LY6E, HELZ2, CBR1, CNP, PARP12, TRIM5,
HERC5, AKT1S1, FUT4, PARP10, ADPRS, NOD2, SFT2D2, NCF1, DUSP5, STAT2, TNFSF13B, CMPK2, STOML1, GBP1, IRF9, RAB3GAP1, ZNF107, SP100, IFI44L, TDRD7, RP5-966M1.6, APOL6, TENT4A, CCR1, BLTP3A,
SCLT1, GTPBP1, TAP1, CCL8, GCNT2, IFIT1, GMPR, EIF2AK2, PANK2, GBP5, SP140L, PLSCR1, SOCS1, UBE2L6, NLRC5, SLC1A3, RNF138, TRIM25, XRN1, NMI, SPATS2L, GPR180, GTF2B, TRIM56, IRF7,
STIMATE, RABGAP1L, PML, UBP1, SSB, POLA2, CCR5, GBP4, PI4K2B, DTX3L, DNAJA1, DHX58, RNF19A, GCH1, PNPT1, CSNK1G2P1, ACSL1, USP18, CYLD, KARS1, BATF2, IFIT2, GLS, SP110, KAT2B,
TJP2, TFEC, IFIT3, FYTTD1, STX17, APOL3, NDUFA9, EPSTI1, MX2, OAS1, CASP7, LAP3, HERC6, BAZ1A, ZCCHC2, IFI35, CXCL10, IL7, SPPL2A, SPTLC2, UBA7, SIGLEC1, TAP2, IRF1, NUDCD1,
SHFL, OASL, C3orf38, PCGF5, MVB12B, IFI6, OAS2, SLFN5, CCNJ, TRIM14, TOR1B, PSMA4, NBN, SRGAP2C, SLC25A28, ISG15, USP25, NADK, ZDHHC4P1, RTCB, ZNFX1, ARID5A, TRIM22, KIAA1958, RAB8B,
CGAS, STAT1, BMPR2, TREX1, MNDA, ZC3H12A, JAK2, PHACTR4, ANKFY1, EPHB2, IFNB1, FMR1, ZC3HAV1, TBC1D17, CSRNP1, PARP11, C2CD2L, DAPP1, BLZF1, TMEM140, PHF11, MOB3C, TRIM21, CENPN, RNF213,
SAMD9L, NCOA7, SAMTOR, NCF1B, MOV10, QSER1, TENT5A, AC067945.3, SRGAP2, IKBKE, IFI16, DIP2B, PLEKHG3, MFN1, RSAD2, PLEK, OAS3, MTND1P11, IL15, PSMA3, TLK2, KIAA0040, TRIM26, TRAFD1, DDX60,
HEG1, NEURL3, GPBP1, USP6NL, STIMATE-MUSTN1, TNF, FGD2, BCL2L13, TRIM34, RICTOR, RAB39A, CASP10, APOL2, USP15, CARINH, BRCA2, CD40, IFIT5, FDPSP3, SLFN12, STARD4, PPM1K, RGL1, XAF1, DDX60L

Down-regulated or lower (250):
UBXN7 MUM1 ANKMY1 RNF125 OSBPL2 PLD2 EPOR SLC11A1 PMP22 ABHD14B CEP85 KLHL36 PELI3 PLCXD1 ZNF609 ZNF8-ERVK3-1 CEP85L TMEM71 MUC21 GPR65 PHF10 APPL2 ATP2A3 BCL9 PLA2G15
LHX4 SPATA7 INSR CREB3L2 NECTIN1 ALS2 TTC8 KAT6B SLC46A2 STARD13 EPS15L1 ZHX3 GAN TLE3 GPRIN3 ACSF2 RTL10 LFNG SLC37A4 MMD SIGLEC17P ZMYND8 ANKRD36B ZFHX3 GRK6
SMPDL3A KLF7 LOXL3 SERTAD2 CSNK1E STMN1 SNX24 TP53BP1 FANCE TMEM198B MAST3 ANKRD27 FCHO1 SLC16A6 SLC16A5 MIDEAS SPATA12 SSH2 CDAN1 M1AP CAMK2G RNF166 DIP2A CRYL1 NATD1
NLRP12 PYGL RIN3 ZNF280B LSM14B DNAAF9 MIR1199 EEPD1 MEF2D SOCS7 GNG7 GGA2 ZSCAN2 FAM219B IL16 DUSP7 ENOSF1 HADH TLR6 GTF2IRD1 TANC2 PER3 ADNP SPTBN1 AGO2
TMCC1 TSHZ1 LMTK1 ANKRD50 MERTK MYCL TSC1 ADORA3 CMTM4 WDR59 MYADM FAM107B PRKACB RELL1 LDLRAD4 OTUB2 PPP1R3E LDB1 CASTOR1 SNX21 DUS2 STK36 PRR5L MTMR3 ARID3B
IRS2 MTFMT IRAG2 SWAP70 RP11-382A20.3 LGR4 LRRC75B PIK3C2B TMEM94 AC240274.1 TMEM120B ZNF248 IFT172 TMEM37 GNB1L SLC16A10 IRGQ ZNF491 ARNT SLC2A3 SS18L1 RCOR3 TPM1 IL1B DEF8
FRY AMPD2 PZP SRPK2 RBP7 ZBTB4 MINDY2 SSBP3 DNMBP PXK MAPRE3 IGF1R ESYT1 EPB41L1 KIF21B PNPLA7 ZNF221 BNC2 SNX5 PIGZ SCMH1 SLC25A29 MBNL2 SAC3D1 TMC8
CORO2A PLS1 TMC6 RPA1 ASB1 MTA3 TMEM86A USP54 PNMA6A CAMKK1 RAB11FIP1 APBA1 WDR27 PDGFC PECR PTGFRN THBD CD244 AP000347.2 CABLES1 NOXA1 CCDC9B NBPF1 DNASE2 STRBP
PIK3CB IQCK SREBF1 PHF20L1 CDCA7L KIF24 ZNF589 ULK3 PLCB2 NINJ2 KATNAL1 ENTPD1 SKI NSD2 DSTYK RAB3D VEGFA ZNF174 ZFP30 FOXO1 MDC1 TIPE1 TNNI2 MRPS18AP1 KLHL22
NECTIN4 ANKRD36 UBE2R2 CNTROB SCAI SLC46A1 JUN ERCC2 ZNF337 HSF4 SLC27A1 ACVR2B NLRC4 AC016549.1 ADORA2B IVNS1ABP SOWAHC RAB27A BMF BTG2 ZC2HC1A DAGLB P4HTM PHF20 ANKZF1
